CAP1
Homo sapiens, Harmonizome dataset CM4AI KOLF21J CRISPRi Gene Perturbation Atlas

CAP, adenylate cyclase-associated protein 1 (yeast). The protein encoded by this gene is related to the S. cerevisiae CAP protein, which is involved in the cyclic AMP pathway. The human protein is able to interact with other molecules of the same protein, as well as with CAP2 and actin. Alternatively spliced transcript variants have been identified. [provided by RefSeq, Jul 2008] (NCBI Entrez Gene Database, 10487)

Set type: gene perturbation
Association: gene-gene perturbation associations by differential expression of gene A following perturbation of gene B
Measurement: gene expression by RNA-seq

Increased expression (239):
ACTB ACTG1 ALG10B TF NPFF CHRNA6 FETUB FAM9B CHAT RNASE9 TNFRSF6B CX3CL1 CCDC152 LTB KIF19 NIM1K CFAP141 ATP10B REN SERPINB5 MARCHF11 NMBR ATP13A4 TOPAZ1 OR14A16
ENTPD8 FAM153A SLC22A16 SLC6A18 SCG2 AKR7L CDH5 SYCP2 UPK3A EIF2B3 SMOC2 TSSK4 FAM90A26 CD6 INHBB MEP1A PLEKHG7 GPR55 SSTR3 ASPN KCNMB1 SPINT3 RLN3 ANKRD34A ABCG5
LRRC10B FOXC2 TPM1 UCN3 ASB10 ADK DNASE1L2 UGT1A7 MIIP TM4SF20 RRAD OR10A6 PLCH2 OLIG3 ASB17 CRH LOC124909439 DUSP29 DIPK1C CIROP CABCOCO1 STYXL2 SEPTIN14 UNC93A ROPN1L
SOHLH1 TMIGD1 SPEM2 H1-7 EPCIP TBC1D3I RPS21-DT C1orf232 CIMAP1B LOC124902436 H3C13 RHEX CFAP107 H2AC1 CEACAM8 TMPRSS4 EXOC3L4 LRR1 SLC9A3 TFEC CHPF2 IL31RA HPR TNFRSF17 MTNR1B
RLBP1 CCR3 CCR8 TSPAN1 ABCA8 OSTN RNF183 PTH PGA5 C6 C7orf57 OR10K1 TSPO2 KLF17 GPR179 TSPAN32 SPRN OR3A3 RPA4 A3GALT2 ARHGAP20 GAB4 CEBPE DBX1 ACKR2
PPEF2 ACSM2A HEPN1 TGM4 CIB4 IL10RA TRPM5 TRPM8 FITM1 ARR3 GOLGA8T DLX5 SH2D1B DEFB135 CAPSL PHGR1 ELP4 PCDHAC2 LMX1B SYNGR4 SIGLEC15 CTXN2 CYP2A6 HAVCR1 COX19
NPHS2 POU2AF1 CCDC27 DRD3 PDZRN4 GOLGA8M CEACAM20 OXER1 MRC1 TAS2R13 PASD1 TREML2 TMCO5A ZAP70 MUC22 TDO2 LOXL4 LRRC61 MAS1 GRP LOC102724877 LGALS2 PGR KIF1B NR4A3
CLEC2D FGF4 WNT4 HOGA1 FLNA LMF2 REELD1 DAGLA CTDSP2 GABRA5 OR52H1 CCDC102B STRC FRMPD1 CHEK1 TNIK MYL9 COG5 IPCEF1 REV3L SMYD4 PPM1D DCUN1D4 CHD8 RABL6
VCL COL18A1 GTF2H5 SPATA6L ACSF2 TRAP1 PTN DMTF1 TEX30 LPP BOD1 ELF2 C17orf100 ETV4 RGS16 FTCD PRMT9 MATN1 IFT88 NDUFAF4 SIRT5 SLC16A6 TAFA5 SYBU CMTM8
IFT20 STAG1 LARP7 ZNF66 RAPH1 CC2D2A MAST3 FAM120C APBA1 PFN1 NT5M ASCC3 TOR3A SH3RF2

Decreased expression (135):
- CAP1 (cyclase associated actin cytoskeleton regulatory protein 1)
- BCL11B (BCL11 transcription factor B)
- MRPL4 (mitochondrial ribosomal protein L4)
- ADGRG3 (adhesion G protein-coupled receptor G3)
- DISP2 (dispatched RND transporter family member 2)
- C12orf60 (chromosome 12 open reading frame 60)
- FSD1 (fibronectin type III and SPRY domain containing 1)
- NTS (neurotensin)
- CERS2 (ceramide synthase 2)
- AHCYL1 (adenosylhomocysteinase like 1)
- SMARCE1 (SWI/SNF related BAF chromatin remodeling complex subunit E1)
- SERPINF2 (serpin family F member 2)
- HYDIN (HYDIN axonemal central pair apparatus protein)
- PEX19 (peroxisomal biogenesis factor 19)
- CHD2 (chromodomain helicase DNA binding protein 2)
- SNRPB (small nuclear ribonucleoprotein polypeptides B and B1)
- CRTC2 (CREB regulated transcription coactivator 2)
- ZZEF1 (zinc finger ZZ-type and EF-hand domain containing 1)
- KLHL31 (kelch like family member 31)
- PCSK5 (proprotein convertase subtilisin/kexin type 5)
- IFT56 (intraflagellar transport 56)
- TMEM63A (transmembrane protein 63A)
- CNMD (chondromodulin)
- CARD11 (caspase recruitment domain family member 11)
- TMEM145 (transmembrane protein 145)
- TTBK2 (tau tubulin kinase 2)
- MRFAP1 (Morf4 family associated protein 1)
- ZSCAN22 (zinc finger and SCAN domain containing 22)
- HLA-DPA1 (major histocompatibility complex, class II, DP alpha 1)
- USP47 (ubiquitin specific peptidase 47)
- LTF (lactotransferrin)
- IL16 (interleukin 16)
- FGF8 (fibroblast growth factor 8)
- KIF12 (kinesin family member 12)
- MLN (motilin)
- RASL10A (RAS like family 10 member A)
- NAPSA (napsin A aspartic peptidase)
- HEATR9 (HEAT repeat containing 9)
- PLIN1 (perilipin 1)
- LRRC55 (leucine rich repeat containing 55)
- AWAT1 (acyl-CoA wax alcohol acyltransferase 1)
- SH3TC2 (SH3 domain and tetratricopeptide repeats 2)
- GPR22 (G protein-coupled receptor 22)
- LOC107986837 (uncharacterized LOC107986837)
- F2 (coagulation factor II, thrombin)
- COPZ2 (coat protein complex I subunit zeta 2)
- CCDC17 (coiled-coil domain containing 17)
- DES (desmin)
- RSAD2 (radical S-adenosyl methionine domain containing 2)
- PIH1D2 (PIH1 domain containing 2)
- KCNK2 (potassium two pore domain channel subfamily K member 2)
- PCDHGB1 (protocadherin gamma subfamily B, 1)
- EBI3 (Epstein-Barr virus induced 3)
- TPPP2 (tubulin polymerization promoting protein family member 2)
- APOH (apolipoprotein H)
- LZIC (leucine zipper and CTNNBIP1 domain containing)
- CIMIP2B (ciliary microtubule inner protein 2B)
- KLB (klotho beta)
- AMIGO1 (adhesion molecule with Ig like domain 1)
- PADI6 (peptidyl arginine deiminase 6)
- SPMIP2 (sperm microtubule inner protein 2)
- SMIM38 (small integral membrane protein 38)
- VDAC2 (voltage dependent anion channel 2)
- SLC28A1 (solute carrier family 28 member 1)
- HPCAL1 (hippocalcin like 1)
- CCDC92 (coiled-coil domain containing 92)
- CACNG2 (calcium voltage-gated channel auxiliary subunit gamma 2)
- WNT9B (Wnt family member 9B)
- PLD3 (phospholipase D family member 3)
- ZC3H12A (zinc finger CCCH-type containing 12A)
- NSUN5 (NOP2/Sun RNA methyltransferase 5)
- PPID (peptidylprolyl isomerase D)
- UQCRFS1 (ubiquinol-cytochrome c reductase, Rieske iron-sulfur polypeptide 1)
- MTHFD2L (methylenetetrahydrofolate dehydrogenase (NADP+ dependent) 2 like)
- KLHDC4 (kelch domain containing 4)
- DUSP23 (dual specificity phosphatase 23)
- RLIM (ring finger protein, LIM domain interacting)
- CTNNAL1 (catenin alpha like 1)
- SF3B5 (splicing factor 3b subunit 5)
- PIGC (phosphatidylinositol glycan anchor biosynthesis class C)
- NRSN2 (neurensin 2)
- CCDC34 (coiled-coil domain containing 34)
- IRAK1 (interleukin 1 receptor associated kinase 1)
- TMEM266 (transmembrane protein 266)
- C9orf85 (chromosome 9 open reading frame 85)
- SH3RF1 (SH3 domain containing ring finger 1)
- DNAJC10 (DnaJ heat shock protein family (Hsp40) member C10)
- SYT2 (synaptotagmin 2)
- LTB4R (leukotriene B4 receptor)
- ZNHIT1 (zinc finger HIT-type containing 1)
- PLAC8 (placenta associated 8)
- C20orf96 (chromosome 20 open reading frame 96)
- MICOS10 (mitochondrial contact site and cristae organizing system subunit 10)
- SETDB2 (SET domain bifurcated histone lysine methyltransferase 2)
- STRADB (STE20 related adaptor beta)
- ZNF250 (zinc finger protein 250)
- HDAC8 (histone deacetylase 8)
- NEXMIF (neurite extension and migration factor)
- CARMIL3 (capping protein regulator and myosin 1 linker 3)
- SAP30BP (SAP30 binding protein)
- SIRT3 (sirtuin 3)
- GRAMD1B (GRAM domain containing 1B)
- NBPF3 (NBPF member 3)
- PARPBP (PARP1 binding protein)
- FABP5 (fatty acid binding protein 5)
- ZFR (zinc finger RNA binding protein)
- ATP23 (ATP23 metallopeptidase and ATP synthase assembly factor homolog)
- BMPR1A (bone morphogenetic protein receptor type 1A)
- HACL1 (2-hydroxyacyl-CoA lyase 1)
- C2orf69 (chromosome 2 open reading frame 69)
- IFI30 (IFI30 lysosomal thiol reductase)
- SPINK5 (serine peptidase inhibitor Kazal type 5)
- YIPF3 (Yip1 domain family member 3)
- SCN1A (sodium voltage-gated channel alpha subunit 1)
- MTHFD1 (methylenetetrahydrofolate dehydrogenase, cyclohydrolase and formyltetrahydrofolate synthetase 1)
- ATG4B (autophagy related 4B cysteine peptidase)
- GON7 (GON7 subunit of KEOPS complex)
- CALB2 (calbindin 2)
- PRP4K (pre-mRNA processing factor kinase PRP4K)
- SLC18A2 (solute carrier family 18 member A2)
- KTI12 (KTI12 chromatin associated homolog)
- NEK2 (NIMA related kinase 2)
- BORCS6 (BLOC-1 related complex subunit 6)
- KCNAB1 (potassium voltage-gated channel subfamily A regulatory beta subunit 1)
- TMIE (transmembrane inner ear)
- PIGF (phosphatidylinositol glycan anchor biosynthesis class F)
- ACP3 (acid phosphatase 3)
- NUP188 (nucleoporin 188)
- CYP26A1 (cytochrome P450 family 26 subfamily A member 1)
- HSD11B1 (hydroxysteroid 11-beta dehydrogenase 1)
- HNMT (histamine N-methyltransferase)
- CAAP1 (caspase activity and apoptosis inhibitor 1)
- CLPP (caseinolytic mitochondrial matrix peptidase proteolytic subunit)
- TAS2R30 (taste 2 receptor member 30)
- SMG1 (SMG1 nonsense mediated mRNA decay associated PI3K related kinase)
